Organism: Homo sapiens
Source: CM4AI KOLF21J CRISPRi Gene Perturbation Atlas, Harmonizome

Up-regulated genes (201):
ABCC11 ADAMDEC1 ADGRE1 ADRA1A AGR2 AHNAK2 AKAIN1 AKNAD1 ALPL AMHR2 AOC1 APTX ARFGEF1 ARHGEF11 ART5 ASNS ATP2B4 BHLHA15 C1GALT1C1L C1orf105 C1orf162 C1QL2 CAMP CASQ1 CBFA2T2
CCDC33 CCDC82 CCDC88A CCR3 CDKN2C CENPI CEP295NL CETP CFAP54 CHAD CHCT1 CKM CLEC14A CLIP3 CLNK CNOT12 CNR2 COG4 CRX CTBS CTSW CUTC CXCR6 CXorf65 CYP2D6
DAPP1 DHRS1 DNAH8 DNAJB13 DPEP2NB DUSP29 EMC10 ERVW-1 EVPLL EXOC3L4 FABP12 FAM228A FAM90A12 FBXO39 FGF10 FMR1NB FOXB1 FOXG1 FOXS1 FUS GARIN6 GATA6 GJA9 GK3 GLYATL1B
GOLGA6B GP5 GPBAR1 GPR33 GREB1L GRIFIN GSTA2 H2BC10 HCFC2 HELB HMX3 HRCT1 HSPB9 ICAM2 IFT52 IGFBP5 IL26 IMPG1 IQCF1 ITGAD ITGAX JMJD7 KCNJ9 KCNT1 KDM4A
KIF4B KLK7 LGALS12 LOC124903372 LOC124906010 LPAR1 LRRC32 LRRC74A LY6G6C LY6K LY6L MAB21L3 MAEL MCCD1 MR1 MRC1 MS4A18 MTERF2 MYBPHL MYOM2 MYZAP NECTIN4 NPR3 NR5A1 OC90
OLFML2A OR52P1 OR7D2 P2RX1 PARP10 PCDH12 PCDHA3 PCDHB11 PCDHGA3 PHLDA2 PHYHIPL PLEKHG5 POLR2D PPDPFL PRG4 PTP4A2 PYM1 RALY RD3 RHOXF2 RS1 RSPH10B RXRG S100A2 SCD5
SCGB3A1 SCGN SCNN1G SERF1B SERPINA5 SETBP1 SEZ6L SFTPA1 SH2D1A SH3RF3 SIGLEC1 SIGLEC7 SIM1 SIRPB2 SLC17A6 SLC39A5 SLITRK1 SMARCD2 SMYD1 SPAM1 SPATA3 SPRR2D SSTR1 TAS1R1 TBC1D15
TCF23 TEKT5 TESK1 TEX38 THEMIS TMBIM6 TMEM127 TMEM150B TMPRSS13 TNFSF15 TTC14 TTC9B TTLL1 TTLL13 UQCC1 VAX2 VIT VTN WASHC5 WDFY4 WDR12 WFDC1 WT1 XCR1 ZNF260
ZNF593OS

Silenced gene: TXNDC12
